# Dapagliflozin ((2S)-1,2-propanediol, hydrate)_COLO 205

Organism: Homo sapiens
Source: Harmonizome dataset Tahoe Therapeutics Tahoe 100M Perturbation Atlas
Set type: drug perturbation
Association: gene-drug perturbation associations by differential expression of gene following drug perturbation
Measurement: gene expression by RNA-seq

Dapagliflozin ((2S)-1,2-propanediol, hydrate) perturbation in COLO 205 cell line (Tahoe Therapeutics)

Increased expression (100):
HSP90B1, P4HA1, SCD, RUNX1, RNF149, HSPA5, SREBF2, UBR2, TXNIP, PHC3, ESYT2, PTBP3, MBNL2, FNIP1, CD46, PAN3, PDK3, YEATS2, PCBP2, ATXN1, PTEN, B4GALT5, CANX, MYH9, SBF2,
MCTP2, PDIA4, DNM2, ZMYM2, ARHGEF10L, MGAT5, ATP2C2, PDS5B, LRCH1, NCOR1, BIRC6, TTC3, MBOAT2, RALGAPA2, SEC24D, RAPGEF1, UBAC2, ARRDC3, PPP6R3, KDM6A, AP3B1, KMT2C, HELZ, AFF1, SLC2A1,
GOLGA4, PPP1CB, TNRC6A, HBS1L, COG6, BCLAF1, ELF3, ESRP1, CALR, ERRFI1, RERE, DSCAM, HYOU1, MATR3, OGA, USPL1, USP3, UBA6, PTPRJ, PACSIN2, STK24, BNIP3L, GRK3, ZDHHC20, GRAMD2B,
ZBTB20, AHI1, RREB1, MARCHF6, ACBD3, FUT8, KMT2E, XPO1, SEC61A1, HIVEP3, GBE1, TMEM39A, NKD1, TJP2, PDIA6, SFXN1, SNTB1, TM9SF2, NPEPPS, SORBS1, FNDC3A, EHF, PDIA3, RNF43, APP

Decreased expression (100):
- LMO7 (LIM domain 7)
- ANXA2 (annexin A2)
- EPSTI1 (epithelial stromal interaction 1)
- STAT1 (signal transducer and activator of transcription 1)
- TPT1 (tumor protein, translationally-controlled 1)
- RNF213 (ring finger protein 213)
- EGR1 (early growth response 1)
- SP100 (SP100 nuclear body protein)
- SYNE2 (spectrin repeat containing nuclear envelope protein 2)
- RIGI (RNA sensor RIG-I)
- GAPDH (glyceraldehyde-3-phosphate dehydrogenase)
- INTS6 (integrator complex subunit 6)
- CYP3A5 (cytochrome P450 family 3 subfamily A member 5)
- MX2 (MX dynamin like GTPase 2)
- AREG (amphiregulin)
- PERP (p53 apoptosis effector related to PMP22)
- RAB7A (RAB7A, member RAS oncogene family)
- MX1 (MX dynamin like GTPase 1)
- C6orf132 (chromosome 6 open reading frame 132)
- ACTG1 (actin gamma 1)
- GCLC (glutamate-cysteine ligase catalytic subunit)
- PARP14 (poly(ADP-ribose) polymerase family member 14)
- HCN1 (hyperpolarization activated cyclic nucleotide gated potassium channel 1)
- LAMA4 (laminin subunit alpha 4)
- TM4SF1 (transmembrane 4 L six family member 1)
- ERBIN (erbb2 interacting protein)
- TM4SF19 (transmembrane 4 L six family member 19)
- B2M (beta-2-microglobulin)
- RSAD2 (radical S-adenosyl methionine domain containing 2)
- PLSCR2 (phospholipid scramblase 2)
- STS (steroid sulfatase)
- NFAT5 (nuclear factor of activated T cells 5)
- NPSR1 (neuropeptide S receptor 1)
- VMP1 (vacuole membrane protein 1)
- IFIT3 (interferon induced protein with tetratricopeptide repeats 3)
- IGFBP3 (insulin like growth factor binding protein 3)
- XAF1 (XIAP associated factor 1)
- IFI6 (interferon alpha inducible protein 6)
- PLSCR1 (phospholipid scramblase 1)
- ZSWIM6 (zinc finger SWIM-type containing 6)
- TJP1 (tight junction protein 1)
- DNAJC15 (DnaJ heat shock protein family (Hsp40) member C15)
- EIF2AK2 (eukaryotic translation initiation factor 2 alpha kinase 2)
- IFIT2 (interferon induced protein with tetratricopeptide repeats 2)
- PMP22 (peripheral myelin protein 22)
- HLA-B (major histocompatibility complex, class I, B)
- ERN1 (endoplasmic reticulum to nucleus signaling 1)
- LCN2 (lipocalin 2)
- CATSPERB (catsper channel auxiliary subunit beta)
- PTMA (prothymosin alpha)
- EFNB2 (ephrin B2)
- EPS8 (EGFR pathway substrate 8, signaling adaptor)
- DDX60 (DExD/H-box helicase 60)
- SQSTM1 (sequestosome 1)
- NABP1 (nucleic acid binding protein 1)
- IFIH1 (interferon induced with helicase C domain 1)
- VCL (vinculin)
- TMC5 (transmembrane channel like 5)
- MACC1 (MET transcriptional regulator MACC1)
- SLC38A2 (solute carrier family 38 member 2)
- DDX60L (DExD/H-box 60 like)
- TSHZ2 (teashirt zinc finger homeobox 2)
- SAMD9 (sterile alpha motif domain containing 9)
- FTL (ferritin light chain)
- POU2F2 (POU class 2 homeobox 2)
- MUC20 (mucin 20, cell surface associated)
- AKAP13 (A-kinase anchoring protein 13)
- IFI27 (interferon alpha inducible protein 27)
- GMDS (GDP-mannose 4,6-dehydratase)
- HSP90AA1 (heat shock protein 90 alpha family class A member 1)
- SDC4 (syndecan 4)
- EZR (ezrin)
- UBAP2 (ubiquitin associated protein 2)
- ARHGAP26 (Rho GTPase activating protein 26)
- MYO1E (myosin IE)
- NCEH1 (neutral cholesterol ester hydrolase 1)
- ZNFX1 (zinc finger NFX1-type containing 1)
- JUN (Jun proto-oncogene, AP-1 transcription factor subunit)
- MCTP1 (multiple C2 and transmembrane domain containing 1)
- RPL7L1 (ribosomal protein L7 like 1)
- NT5C3A (5'-nucleotidase, cytosolic IIIA)
- LAP3 (leucine aminopeptidase 3)
- ETV6 (ETS variant transcription factor 6)
- ITGA2 (integrin subunit alpha 2)
- SERPINB1 (serpin family B member 1)
- ZC3HAV1 (zinc finger CCCH-type containing, antiviral 1)
- BLZF1 (basic leucine zipper nuclear factor 1)
- ITGA6 (integrin subunit alpha 6)
- HKDC1 (hexokinase domain containing 1)
- MCL1 (MCL1 apoptosis regulator, BCL2 family member)
- INPP4B (inositol polyphosphate-4-phosphatase type II B)
- POF1B (POF1B actin binding protein)
- IER3 (immediate early response 3)
- ELOF1 (elongation factor 1)
- FMN1 (formin 1)
- TMSB10 (thymosin beta 10)
- OAS2 (2'-5'-oligoadenylate synthetase 2)
- PARP9 (poly(ADP-ribose) polymerase family member 9)
- BCL2L1 (BCL2 like 1)
- IRS2 (insulin receptor substrate 2)
